Set: TP53TG1-ASO_G0182165_AD_08-DEGs
Species: Homo sapiens
Database: Enrichr library FANTOM6 lncRNA KD DEGs
Set type: genes differentially expressed after knockdown, knockout, mutation or overexpression of the named gene
Resource: https://fantom.gsc.riken.jp/6/

Down-regulated or lower (6):
SVIP, RABEP2, VPS26C, DTD1, ACTR10, TP53TG1
